Gene set: Meki Gdc-0973 G007-Lk Hct-15 GSE123807 1
Species: Homo sapiens
Database: Enrichr library RNAseq Automatic GEO Signatures Human
Study: GSE123807
Set type: genes differentially expressed between conditions of a GEO RNA-seq study

Up-regulated or higher (250):
ABCC6P1, ABCG1, AC004754.3, AC006011.4, AC006014.7, AC006486.9, AC007318.5, AC010547.9, AC068533.7, AC093162.5, AC127070.1, AC234582.1, AC240274.1, AC241377.1, AC255361.1, ACADS, ACTG1P1, ACTG1P10, AEBP1, AFAP1L2, AL021546.6, AL513122.1, AL590235.1, AMIGO2, AMIGO3,
ANKRD20A4P, ANKRD33B, ANKS1A, AP000304.12, AP000350.10, APBB1, APOC1, ARHGAP23, ARHGAP4, ARMCX4, AURKC, BCAS1, BCL9L, BCORL1, BTBD8, C13orf42, C19orf73, C8G, CARINH, CASP16P, CATIP, CBX3P9, CCDC71L, CCDC85C, CDH4,
CELF5, CFAP46, CGB7, CH17-264B6.4, CH17-64J14.4, CHKB-CPT1B, CICP27, CNNM4, CORO2A, CTB-75G16.1, CTD-2192J16.22, CTD-2550O8.5, CTD-2554C21.2, CTD-3138B18.4, CYB5R2, DEDD2, DEPP1, DHRS2, DHRS4L1, DPF3, DYNLT4, DYSF, EEF1A1P19, EEF1A1P5, EEF1A1P9,
EPPK1, FAM86FP, FBP1, FBXL18, FHIP1A, FLNA, FOXK1, FOXO3B, FPGT-TNNI3K, FTH1P2, FTH1P20, FUOM, FUZ, GAPDHP62, GCOM1, GDF9, GNGT1, GPR68, GPSM3, GPX1, GPX2, GRIK5, GSTM1, H2AC13, HBA1,
HERC1, HERPUD1, HPCA, HS3ST3B1, HSPA1B, IFI30, IGFBP6, IGSF1, INO80B-WBP1, JAM2, KCNAB1, KLF7, KLHL26, KMT2D, KRTAP5-2, LARP6, LRRC10B, LRRC2, LRRC46, LRRTM4, LSP1, LTC4S, LUZP6, MAMSTR, MAP3K9,
MATN1, MDFI, MICALL1, MT1M, MTNR1A, MYADM, MYH16, NBPF3, NECAP2, NEURL2, NKX2-1, NOL4L, NOTCH2, NPHP3-ACAD11, NPM1P27, NWD1, OVGP1, PCDHGB7, PDCD6IPP2, PDGFRB, PDLIM2, PDZD7, PIGY, PKD1P5, PLA2G15,
PLA2G4C, PLAC8, PLAG1, PLLP, POC1B-GALNT4, PPIAP29, PRKG2, PSMC1P5, PTPN14, PTRH1, RAB43, RASAL1, RASGRP2, RASGRP3, RBAK-RBAKDN, RBP7, RGPD8, RHEBP1, RIMBP3B, ROBO1, RP1-27O5.3, RP1-34B20.21, RP11-134G8.6, RP11-15K19.2, RP11-162P23.2,
RP11-176H8.1, RP11-213G2.1, RP11-261C10.7, RP11-343C2.9, RP11-34P13.15, RP11-38C17.1, RP11-404P21.8, RP11-438J1.1, RP11-455G16.1, RP11-468E2.6, RP11-475C16.1, RP11-497H16.7, RP11-515E23.1, RP11-529K1.3, RP11-568K15.1, RP11-613M10.8, RP11-619A10.1, RP11-697E2.6, RP11-958N24.2, RP11-977G19.10, RP13-39P12.2, RPGRIP1, RPL13AP20, RPL18AP3, RPL3P2,
RPL7AP30, RPS2P48, RPS2P5, RPS2P55, RPSAP54, SEC16A, SELENOH, SELENOM, SESN2, SFTPB, SH2D3A, SHBG, SIRT4, SLC16A13, SLC2A3P1, SLC44A3-AS1, SLC67A2, SLC9B1, SPATA32, SRP54-AS1, SRP9P1, STAT5A, STIMATE, STX1B, SUGCT,
SULF2, SVIL2P, TATDN2P2, TBC1D3I, TF, TLE4, TNFAIP2, TNFRSF9, TOB2P1, TPST2, TRIM22, TSSK3, UPK3BL1, USP2, UVSSA, WASH4P, WDR25, ZFP41, ZNF282, ZNF506, ZNF581, ZNF747, ZNF773, ZNF774, ZNF792

Down-regulated or lower (250):
DPY19L2P4, SRSF10, CEP162, GOLGA8S, IL9RP3, C16orf86, CCDC154, SRP9, BARD1, IER3IP1, SRPK3, CTD-2021K4.1, HSD11B1L, MXD3, FIGNL1, GAPDHS, TRMT10A, CCDC180, CEMP1, IL9R, RP11-551L14.8, UBE2SP2, ZNF675, RP11-231C14.4, LRRC37A,
CDH12P2, GJC1, ZNF107, AC002398.9, RP11-488L18.4, GOLGA6L9, RP11-598P20.5, GUSBP9, PRPF38B, RP1L1, PLAGL1, NDUFC2-KCTD14, UBE2F-SCLY, ADAM21, CTD-2192J16.17, GNB4, USP48, HOXD10, RP11-762H8.2, SNX32, ZNF23, FIBCD1, ZNF461, KLRA1P, ITGB1P1,
AC069282.6, RP11-195E2.2, ESCO2, CARNMT1, PTBP2, SENP3-EIF4A1, ITGB1BP2, AC068134.10, TXLNGY, POU5F2, RP11-1415C14.4, TEX35, TMEM253, FER1L5, RAB27A, THAP10, CTD-3092A11.1, CTAGE15, RP11-512M8.5, ATCAY, RP11-468E2.4, PLGLB2, ANKRD45, RAP1A, HOXD4,
STIMATE-MUSTN1, FAM111A, RP11-106M3.2, RP11-166B2.1, THOC1, GHRL, SIAH1, EPS15P1, RP11-206L10.8, AHSA2P, BEAN1, TUNAR, CDK3, HMSD, THAP9, RP11-542C16.2, ZCCHC18, SHLD3, MAP3K15, TMA16, ODAD3, ZNF567, RAD51AP1, ZBTB45P2, CHRM3,
CALML6, RP11-762I7.5, UCN, SPIN4, ALDH3A2, C4A, CENPQ, TMPOP2, TSACC, ZNF718, RMI2, AP002884.2, CCNE2, POLR2M, CEP83, DNAJB13, AC021106.1, STON2, CCDC39, PKIB, RP4-706A16.3, ZNF43, SPDYE15, RP11-326C3.16, RP11-159D12.5,
LA16C-306E5.2, MAP1B, CTD-2318O12.1, RP11-196G11.1, NAV2, CPZ, LAMP3, TIPE3, RTKN2, CPT1B, ZFP91-CNTF, TTN, SLC30A3, ANKRD20A1, NPIPA5, IFNAR2, CCDC192, CCDC14, RP11-729L2.2, PUS3, RPP25, SNX10, NR6A1, AP000769.1, CKLF-CMTM1,
PMFBP1, RP11-22B23.2, FAM186A, PI4K2B, GCNT3, GPR137C, GCNT2, LANCL3, CEP295, EAF2, CATSPER2, ZDHHC14, GOLGA2P5, BNIP3P11, YJEFN3, EGR2, JAKMIP2, FFAR4, ISY1-RAB43, RP11-927P21.7, SLC22A16, LIME1, RP11-1212A22.4, CATSPERB, CRYBB3,
SKP1P1, EFCAB13, ZDHHC11, SMG1P2, MRPS18AP1, NXNL2, SPTSSA, RP4-539M6.19, SMG1P7, MANEA, HNRNPCP1, RSPH9, FBXW12, SESTD1, FAM111B, TMPRSS6, SMIM11B, CTD-2132N18.3, CTD-2010I16.1, ANKRD36, RP11-545J16.1, CTAGE4, EFCAB8, FBXW10, ADORA1,
MRI1, NFYB, RYR3, CFAP44, GPHRB, CLMN, TMED6, USP32P3, FBXO5, FAM9C, CH17-264B6.3, RP11-1319K7.1, ILDR2, ACSM2B, LDHAP7, DEPDC4, RGS5, KCND1, AC011043.1, SDR42E1, RP11-561B11.2, FAM156B, AKR7A3, HOXD11, FOXD4,
FAM76B, GJB6, DHDH, SASS6, URGCP-MRPS24, TICAM2, C6orf141, AC009950.1, FERP1, RP11-140L24.4, CSPG4P12, ACMSD, TNFSF13B, CLDN11, CENPU, PABPC1L, GOLGA6L10, KLHL41, WBP1LP2, ZNF100, PNISR, RP11-134F2.8, CFAP119, ISCA1P1, EVL
